Organism: Rattus norvegicus
Source: Enrichr library TG GATES 2020
Set type: genes differentially expressed in rat or human cells and tissues after a compound
Resource: https://toxico.nibiohn.go.jp/english/

Genes (311):
Nav2, Slco2a1, Cnksr3, Lilra5, Myorg, Gucd1, Gprc5c, Slc13a5, Sectm1b, Gclc, Nectin2, Pmvk, Rhebl1, Enc1, Efna1, Slc19a2, Slc25a38, Adss1, Acss2, Nsdhl, Optn, Ptprj, Acaca, Ndufaf4, Phldb2,
Rarb, Tbc1d31, Agmat, Vegfb, Tmem86a, Cgn, Prkag2, Akr1d1, Ddx21, Ptpn2, Rnf141, Acly, Arhgap18, Nherf1, Lpin2, Fabp5, Igtp, Ehhadh, S1pr1, C11h21orf91, Abtb3, Rcbtb1, Scly, Plk2, Ptprs,
Baiap2l1, Nacc2, Tmem252, Anks4b, Cited4, Slc13a4, Avpr1a, Jcad, Fzd4, Lims2, Sh2d4a, Il1b, Extl1, Kank2, Fads1, Chdh, Insig2, Xiap, Grtp1, Mvd, Orm1, Atoh8, C10h5orf15, Kiaa1671, Ctr9,
Rpia, Slc22a5, Ccdc127, St6gal1, C1galt1, Magi3, LOC100912041, Golph3l, Slc44a4, Bcar3, Afmid, Ppp1r14a, Wfdc2, Eef1e1, Slc10a2, Per2, Clec14a, Cldn25, Fpgs, Flvcr2, Gldc, Mgat4b, Arrdc2, Zfas1, Gar1,
Abcg8, Dhcr7, Fkbp4, Sds, Ube2h, Lrp2, Nudt4, Rab20, Hmgcs1, Pctp, Gpatch4, Pals2, Ppfibp2, Slc41a2, Akr1c3l1, Tuba4a, RGD1559600, Cyp4a8, Slc6a9, Lap3, Tp53inp2, Nop58, Gucy1b2, Nfix, Cc2d1b,
Mphosph8, Ttc36, Kif21a, Id4, Dpy19l4, Pfkfb1, Tmcc3, Plekhg3, Gas6, Pgpep1, Gadd45b, Thoc5, Daam1, Zfp467, Slpi, Mrps2, Rtp3, Gdf15, Osbpl11, Ralgps2, Nfe2, Fzr1, S100g, Mia3, Deptor,
Cavin2, Ssx2ip, Paqr7, Tat, Irs3, LOC102550246, Idi1, Nfib, Hsd17b7, Nfkbia, Grem2, Pnpla3, Brcc3-ps7, Slc22a30, LOC501038, Hes6, Frzb, Ppp1r12a, Abcg5, Gclm, Rcbtb2, Asap1, Nolc1, Mdfic, Eif1a,
Cyp17a1, Pm20d2, Rpf2, Erg28, Asrgl1, Rgs3, Slc25a10, Chmp4c, Golm1, B4galt1, Sptssa, Jund, Cep44, Net1, Ctps1, Me1, Rb1, Nfia, Zfp385a, Syne2, Ablim3, Ldlr, Man2a1, Fahd1, Gpt2,
Sqle, P4ha2, Echdc1, Lmna, P2rx7, Thrsp, Msmo1, Dgkd, Carhsp1, Csad, Bbc3, Tsc22d1, Akr1c8, Cyp26b1, Tmprss2, Bmper, Prss32, Gcnt4, Tom1l2, Insig1, Shank2, Tmem41b, Gypc, Fads2, Gstt3,
Nt5e, Nat8, Got1, Pdlim1, Paqr9, Atp8b1, Ndst1, LOC102553824, Cmtm8, Alkbh1, Caprin2, Jup, Wwc1, Tom1l1, Rbp7, Fdps, CBM2, Hykk, Klf12, Igfbp1, Slc30a10, Sec14l2, Ptbp1, Chd1l, Gorasp2,
Slc25a48, Prxl2c, Marcks, Slc17a5, Pira2, Acat2, Chic1, Etv3, Pcsk9, Glod5, Ggct, Crb3, Larp4b, Sez6, Bcl2l1, Prlr, Slc46a3, Tnfaip8l1, Xk, Ppm1k, Fdft1, Steap3, Cyp51, Bmf, Tradd,
Lancl1, Col13a1, Krt10, Irak1bp1, Tob1, Acsl3, Dnmbp, Fasn, Cobll1, Hrk, Cyp2u1, Rb1cc1, Cdc50b, Elovl6, Gjb2, Il33, Mtmr4, Oaf, Fgf1, Ephx2, Dhrs3, Lmcd1, Slc16a6, Lifr, Mapkapk3,
Sdc1, LOC100910424, Atl3, Alas1, Slc43a1, Tnfrsf9, Slc2a2, Wsb1, Bcl2l11, Smlr1, Ccn2

Gene set: 6hr methyltestosterone
